Gene list: Crizotinib (hydrochloride)_Hs 766T
Species: Homo sapiens
Database: Harmonizome dataset Tahoe Therapeutics Tahoe 100M Perturbation Atlas
Description: Crizotinib (hydrochloride) perturbation in Hs 766T cell line (Tahoe Therapeutics)
Set type: drug perturbation
Association: gene-drug perturbation associations by differential expression of gene following drug perturbation
Measurement: gene expression by RNA-seq

Increased expression (100):
- MYH9 (myosin heavy chain 9)
- CLU (clusterin)
- FLNA (filamin A)
- FLNB (filamin B)
- PLEC (plectin)
- APLP2 (amyloid beta precursor like protein 2)
- MSN (moesin)
- CANX (calnexin)
- HSP90AB1 (heat shock protein 90 alpha family class B member 1)
- PALM2AKAP2 (PALM2 and AKAP2 fusion)
- PPP1R15A (protein phosphatase 1 regulatory subunit 15A)
- KRT17 (keratin 17)
- HNRNPA1 (heterogeneous nuclear ribonucleoprotein A1)
- LAMC2 (laminin subunit gamma 2)
- VCL (vinculin)
- TMSB4X (thymosin beta 4 X-linked)
- CEP250 (centrosomal protein 250)
- CTNND1 (catenin delta 1)
- BHLHE40 (basic helix-loop-helix family member e40)
- TNIP1 (TNFAIP3 interacting protein 1)
- HLA-E (major histocompatibility complex, class I, E)
- SMAD3 (SMAD family member 3)
- RAI14 (retinoic acid induced 14)
- NPM1 (nucleophosmin 1)
- BLCAP (BLCAP apoptosis inducing factor)
- ARGLU1 (arginine and glutamate rich 1)
- PGK1 (phosphoglycerate kinase 1)
- HSP90B1 (heat shock protein 90 beta family member 1)
- TPM3 (tropomyosin 3)
- CALR (calreticulin)
- STC1 (stanniocalcin 1)
- ST3GAL6 (ST3 beta-galactoside alpha-2,3-sialyltransferase 6)
- DLGAP4 (DLG associated protein 4)
- TMF1 (TATA element modulatory factor 1)
- APP (amyloid beta precursor protein)
- HNRNPU (heterogeneous nuclear ribonucleoprotein U)
- CEMIP (cell migration inducing hyaluronidase 1)
- CD9 (CD9 molecule)
- MYO10 (myosin X)
- CRIM1 (cysteine rich transmembrane BMP regulator 1)
- ARRDC3 (arrestin domain containing 3)
- EHBP1L1 (EH domain binding protein 1 like 1)
- RNF19B (ring finger protein 19B)
- TIMP3 (TIMP metallopeptidase inhibitor 3)
- CPNE1 (copine 1)
- SEPTIN9 (septin 9)
- COL17A1 (collagen type XVII alpha 1 chain)
- MTSS1 (MTSS I-BAR domain containing 1)
- RPL7 (ribosomal protein L7)
- NCOR2 (nuclear receptor corepressor 2)
- KLF7 (KLF transcription factor 7)
- PLAT (plasminogen activator, tissue type)
- PHLDB2 (pleckstrin homology like domain family B member 2)
- PDLIM1 (PDZ and LIM domain 1)
- FOXO1 (forkhead box O1)
- BNIP3L (BCL2 interacting protein 3 like)
- FAM107B (family with sequence similarity 107 member B)
- HNRNPA2B1 (heterogeneous nuclear ribonucleoprotein A2/B1)
- PDIA4 (protein disulfide isomerase family A member 4)
- MCL1 (MCL1 apoptosis regulator, BCL2 family member)
- HNRNPR (heterogeneous nuclear ribonucleoprotein R)
- PTPN1 (protein tyrosine phosphatase non-receptor type 1)
- RPS4X (ribosomal protein S4 X-linked)
- LUZP1 (leucine zipper protein 1)
- MACF1 (microtubule actin crosslinking factor 1)
- CD44 (CD44 molecule (IN blood group))
- KRT18 (keratin 18)
- CAP1 (cyclase associated actin cytoskeleton regulatory protein 1)
- KTN1 (kinectin 1)
- KRT14 (keratin 14)
- AHNAK2 (AHNAK nucleoprotein 2)
- EEF2 (eukaryotic translation elongation factor 2)
- ITPRID2 (ITPR interacting domain containing 2)
- SAMD9 (sterile alpha motif domain containing 9)
- HSP90AA1 (heat shock protein 90 alpha family class A member 1)
- UBE2V1 (ubiquitin conjugating enzyme E2 V1)
- DDX3X (DEAD-box helicase 3 X-linked)
- HDGF (heparin binding growth factor)
- AHNAK (AHNAK nucleoprotein)
- LAMC1 (laminin subunit gamma 1)
- SERINC1 (serine incorporator 1)
- SPTAN1 (spectrin alpha, non-erythrocytic 1)
- KCNK1 (potassium two pore domain channel subfamily K member 1)
- ETS1 (ETS proto-oncogene 1, transcription factor)
- FNDC3B (fibronectin type III domain containing 3B)
- AKAP13 (A-kinase anchoring protein 13)
- SH3PXD2A (SH3 and PX domains 2A)
- ITGA2 (integrin subunit alpha 2)
- NFE2L1 (NFE2 like bZIP transcription factor 1)
- EIF4G1 (eukaryotic translation initiation factor 4 gamma 1)
- SLK (STE20 like kinase)
- RPL4 (ribosomal protein L4)
- ANXA11 (annexin A11)
- LMO7 (LIM domain 7)
- SRRM2 (serine/arginine repetitive matrix 2)
- CAPN2 (calpain 2)
- CALU (calumenin)
- SF3B2 (splicing factor 3b subunit 2)
- PRPF6 (pre-mRNA processing factor 6)
- SLC35H1 (solute carrier family 35 member H1)

Decreased expression (100):
IL1RAPL1, GAPDH, CD55, DPYD, NDRG1, POTEF, IGF2, TMSB10, S100A10, DDX60L, GNAS, INTS6, LOC112694756, HSPG2, RICTOR, PDLIM5, ITGBL1, RPS21, ANXA1, MT1X, LAMA5, SULF2, PPDPF, PTK2, EGR1,
ERC2, ERO1A, MARCKS, TRIO, MECOM, FOXP1, ALCAM, SH3BGRL3, MBNL1, CAV1, PALLD, RPLP1, LMNA, ARF1, IFITM3, RASAL2, PFN1, RPL28, TAF1D, COL4A5, QKI, H1-0, RPL34, RIGI, RPL35A,
CNTNAP3, ADAMTS16, ITCH, AP3B1, CORO2A, VDAC1, ADAMTS6, NRCAM, SDCBP, FSCN1, RABGAP1L, RBM39, SULF1, RPS24, HIVEP3, YBX3, MUC5AC, EXOC4, ARL6IP1, SOX5, RPL30, IFI44, RPL8, PAN3, S100A2,
RTN4, PRELID2, ARPC5, MT2A, PIBF1, ADNP, ANO1, NPEPPS, RALY, SEMA5A, TXNRD1, AP2B1, ANKHD1, NFIA, IRF2BP2, RAD51B, CNRIP1, RBMS3, TMEM135, HMGA2, DPM1, VAMP3, RAB2A, RPS6, ANKRD10
